# GPR87

Organism: Homo sapiens
Source: Harmonizome dataset LINCS L1000 CMAP CRISPR Knockout Consensus Signatures
Set type: gene perturbation
Association: gene-gene associations by differential expression of gene A following perturbation of gene B
Measurement: gene expression by L1000 assay

Increased expression (249):
MICAL2 AKR1C3 TACSTD2 TGM2 COPS7A MMP7 FIS1 IPO13 TFPI2 CD9 NUDT9 PLAAT3 AKR1C2 RRS1 MYOF SIRPA LGALS2 ENC1 SPINK1 KRT19 PTK2 PTK2B APOD BRD4 AKR1C1
RPS4Y1 SEMA3C KIF5B SNAP25 MET DEPP1 MBL2 TNFSF10 ANXA4 CRISP3 GADD45A COG7 KRT18 TAX1BP3 ADO GALNT14 TGFB1 PKD2 HK2 TULP3 IL1B PTGS2 SERPINA1 ST18 AGR2
SH3BP4 ASRGL1 ANKRD11 BHLHE40 KMT5B KRT17 MSMB IDO1 TPSAB1 ATP6V1D PPP1R1A CHST1 UPK1B AMIGO2 PLSCR3 SLC14A1 MLF2 PLAAT4 PHACTR2 MYRF LSP1 MAP7 TBC1D8 AZGP1 TLN1
SPINT2 COL4A5 AUTS2 ZNF91 WARS1 BASP1 CCR2 KRAS IGFBP6 FKBP11 POLR2D PAPSS1 ASNS PTP4A3 GCLC PLPP1 CREB1 PDXK ELF4 EIF4G3 PPFIA1 ACSL1 CCDC86 PFKP MBOAT7
RBM47 MAST4 LTBR HEBP2 RIN2 PDE4DIP UPF2 NOTCH2NLA AKAP9 STC2 CHAC1 PXN CDK2AP1 WASL EHF CLEC10A RXYLT1 KCTD5 PALLD EFHC1 ARHGEF3 CUX2 MIR22HG NUAK1 IGSF6
GALNT3 PLBD1 SERPINB8 GRIA2 RAP2A CADM1 CPA3 KLK2 GBA1LP FGFR3 SRPK2 KDM5D SLC38A1 ASPH GJA1 PIK3CA AMDHD2 TUT7 EIF6 TUFT1 TYMP MLPH PERP TMEM184B DKFZP586I1420
RABAC1 FBXL14 ZIC1 MEA1 ERBB4 DYSF ARHGAP22 NPTN STAM H2BC5 CREB3L2 GALC FERRY3 RBM34 CHD4 GPX3 RERE EFR3A CHGB CTBP2 CPB1 GARS1 S100A11 IFT122 TCIRG1
SLC12A7 MRTFB JAG1 PICALM ANGPTL4 IL1RN ADAM9 PPARG DDAH1 CHGA ITGA3 DCBLD2 ANXA11 FRMD4B QPCT SMAD7 UCP2 NOP2 FAIM RNF128 PLOD2 CTSZ DEPTOR MAGED1 STK38
PLEKHA5 TFEC IGF2R TGFA CDC42EP3 CCDC88A FIP1L1 SH3YL1 CSPP1 FN1 G6PD TJP2 ZBTB16 SEC14L1 RCBTB2 KCTD12 CP ACACA TRIB2 OAZ3 STX3 YBX3 VEGFA MAGEB2 SERINC5
NBPF10 STXBP2 CAMTA2 DAAM2 CEBPG LARP6 EVI2A GLA NXN PDHX UPF3A PLXNB2 LITAF CLEC4A NELL1 EPAS1 IDH1 PTER FTH1 ABCG1 ZKSCAN1 HTRA1 IGF2BP3 CSF2RA

Decreased expression (250):
CXCL12, LGALS13, HMGCS1, LYZ, DLK1, S100A7, METRN, ARID4A, XPO7, DNAJA3, ACOX2, TFPI, MOXD1, LCP1, GCH1, IGFBP2, SERPINB4, TXLNA, PRDX2, TUBB2B, SLC16A1, GAS1, PTPRZ1, NES, CALML5,
CRABP1, TMEM45A, IFRD2, MTUS1, MAB21L2, STOM, TYRP1, GATM, HS2ST1, F12, SERPINB9, RELN, NID1, CR2, PRPH, PDE4B, GAL, AOPEP, CEMIP, ELOVL2, PDLIM2, MSMO1, CPS1, MKNK2, CEACAM5,
SELENOP, ABAT, CCNE2, CHPT1, ANXA6, HBB, EGR3, FABP1, OPHN1, PLSCR4, PIK3C2B, HSPB1, CHRNA3, RBBP4, CD53, FSTL1, LAMA4, RET, ISLR, TFF1, PLEK, CA2, COL3A1, TOX, PRMT1,
ACTB, PDCD4, ETFA, PCOLCE, FKBP10, SRPX, GAP43, LMO2, ELANE, GPA33, PLPBP, CLEC11A, SPINK5, RAD23B, LY6D, PRKD3, ALCAM, BEX1, SLC75A1, SELL, H1-0, ROBO1, THBS2, PBK, HYAL1,
COL10A1, AK4, GYPC, RAPGEF5, HSD17B6, EDN3, MEN1, ADGRG6, HAL, ASH2L, CRABP2, XK, OXTR, CTSG, CXCL14, TCTN2, SERPINB5, DSC2, TMEM255A, ADCY3, ISL1, HNRNPH1, NLGN4X, POU2AF1, DDX11,
HDAC1, PRKDC, AKAP12, SLC25A37, SLC35A5, WDTC1, LRP4, CSGALNACT1, HTR3A, TFDP1, LAPTM5, ILK, RNASET2, CTNNB1, PDIA3, HPD, ERAP1, SLC5A6, HSPA4L, ERLIN2, GLTP, SYK, MT1HL1, C7, SLC39A8,
ATP10B, DHCR24, MT1H, HMG20A, DSG3, SNCA, SERPINE2, CD200, SPRR1A, RUBCNL, SHOX2, WEE1, TWIST1, IL15, HLA-DOB, NRN1, SERPINB3, ANK2, FCGBP, NUCKS1, COLEC11, PITX1, WASHC4, EIF5A, MEOX2,
ICAM2, PRSS12, EEF1A2, STK17A, IFITM2, ITIH3, SMC1A, NETO2, SLC39A14, ETS2, LAGE3, TRIM14, DCXR, RUVBL1, MARCKSL1, BCHE, ASCL1, CEP15, KRT1, DCHS1, SATB2, SELENBP1, ATP5MC2, IMPDH2, HOXC6,
ADH5, MNAT1, OXA1L, C1R, CCL21, GUCY2C, TNKS, CDC42EP4, TMED2, ATP1A1, EIF4EBP1, DHFR, KLF2, GPD1L, COG4, GRAMD1C, C8orf33, MPP1, LGALSL, SLC25A15, KLK8, ADGRA2, TRH, OAZ1, PTCH1,
CDH2, FGL1, MT2A, S100A8, IER3IP1, HNRNPA3, B2M, IFI27, EMILIN1, BIRC5, PIPOX, FKTN, HOXA5, ARHGEF10, SYNM, SERPINF1, GLOD4, TNC, TSPYL5, GSTM1, ACKR3, IDH2, PLIN2, SPRY4, IFITM3

Link: https://ncbi.nlm.nih.gov/gene/53836
